Organism: Homo sapiens
Source: Harmonizome dataset CMAP Signatures of Differentially Expressed Genes for Small Molecules
Set type: small molecule perturbation
Association: gene-small molecule associations by differential expression of gene following small molecule perturbation
Measurement: gene expression by microarray

Increased expression (99):
AAGAB ABCB8 ACBD4 ACSL4 ACTG2 ADGRL1 ATPAF2 BORCS6 BTRC C10orf95 CCDC71 CCKAR CCT8 CD74 CD8B CES3 CFAP45 CHRNA6 CLSTN2 CNGB3 CR1 CTNS CXXC4 CYLC1 CYP2C9
DES DHX35 EGR1 EGR4 EIF4EBP2 ELL2 ELMO2 ERAP1 ERP44 EVI5 FCN2 FEZ2 FLOT1 GBP1 GLIPR1 GRK5 GSAP HAP1 IFIT5 IL4R IL6ST ING2 ITGA8 ITGB3 KIF25
LLGL1 LONRF3 LPCAT3 LRP6 MAPK14 MARK4 MEG3 MST1 MYH14 NOX1 OR1G1 OR2B6 PAFAH2 PARVA PDK4 PDLIM5 PDLIM7 PICALM PLA2G10 PRRG4 PVT1 QTGAL RHBG RND2 RTEL1
RUNDC3B RUNX1 S100A8 SENP5 SHFL SNAP23 SRSF5 STX3 TAFAZZIN TBCD TFPI2 TNFRSF21 TPMT TRIM23 TSPAN9 VAC14 VPS50 WIZ ZFP69B ZIC3 ZNF16 ZNF230 ZNF384 ZNF407

Decreased expression (98):
- RUFY2 (RUN and FYVE domain containing 2)
- RPS6KA4 (ribosomal protein S6 kinase A4)
- SMU1 (SMU1 DNA replication regulator and spliceosomal factor)
- PAFAH1B2 (platelet activating factor acetylhydrolase 1b catalytic subunit 2)
- SREK1IP1 (SREK1 interacting protein 1)
- TTBK2 (tau tubulin kinase 2)
- RAB36 (RAB36, member RAS oncogene family)
- CLDN4 (claudin 4)
- CIDEC (cell death inducing DFFA like effector c)
- ZNF41 (zinc finger protein 41)
- WDCP (WD repeat and coiled coil containing)
- KREMEN2 (kringle containing transmembrane protein 2)
- KMT5A (lysine methyltransferase 5A)
- NOL12 (nucleolar protein 12)
- ACADSB (acyl-CoA dehydrogenase short/branched chain)
- KLF7 (KLF transcription factor 7)
- EPHA4 (EPH receptor A4)
- SUZ12P1 (SUZ12 pseudogene 1)
- XYLT2 (xylosyltransferase 2)
- PRF1 (perforin 1)
- VPS39 (VPS39 subunit of HOPS complex)
- CNNM1 (cyclin and CBS domain divalent metal cation transport mediator 1)
- KIZ (kizuna centrosomal protein)
- MYL5 (myosin light chain 5)
- UAP1L1 (UDP-N-acetylglucosamine pyrophosphorylase 1 like 1)
- SHARPIN (SHANK associated RH domain interactor)
- PADI1 (peptidyl arginine deiminase 1)
- DUSP5 (dual specificity phosphatase 5)
- IRF1 (interferon regulatory factor 1)
- KRT24 (keratin 24)
- PRRG2 (proline rich and Gla domain 2)
- DRC4 (dynein regulatory complex subunit 4)
- WWC2 (WW and C2 domain containing 2)
- PECR (peroxisomal trans-2-enoyl-CoA reductase)
- ZSCAN16 (zinc finger and SCAN domain containing 16)
- SMPDL3B (sphingomyelin phosphodiesterase acid like 3B)
- ZNF442 (zinc finger protein 442)
- EDEM1 (ER degradation enhancing alpha-mannosidase like protein 1)
- CPPED1 (calcineurin like phosphoesterase domain containing 1)
- IL17RA (interleukin 17 receptor A)
- FAAP100 (FA core complex associated protein 100)
- LY6D (lymphocyte antigen 6 family member D)
- SEMA6D (semaphorin 6D)
- SLC38A12 (solute carrier family 38 member 12)
- NR1H2 (nuclear receptor subfamily 1 group H member 2)
- ITGA3 (integrin subunit alpha 3)
- CORT (cortistatin)
- MYO9A (myosin IXA)
- PLEKHO1 (pleckstrin homology domain containing O1)
- SCML2 (Scm polycomb group protein like 2)
- ATP13A2 (ATPase cation transporting 13A2)
- TRABD (TraB domain containing)
- CLCN5 (Cl-/H+ antiporter 5)
- C5 (complement C5)
- ITGA5 (integrin subunit alpha 5)
- RAPGEFL1 (Rap guanine nucleotide exchange factor like 1)
- USP27X (ubiquitin specific peptidase 27 X-linked)
- TM6SF1 (transmembrane 6 superfamily member 1)
- SETMAR (SET and mariner transposase domain methyltransferase)
- INO80D (INO80 complex subunit D)
- RPAP1 (RNA polymerase II associated protein 1)
- TUBA3C (tubulin alpha 3c)
- PLSCR4 (phospholipid scramblase 4)
- CYP2R1 (cytochrome P450 family 2 subfamily R member 1)
- CRYBG3 (crystallin beta-gamma domain containing 3)
- CDK20 (cyclin dependent kinase 20)
- NPFFR1 (neuropeptide FF receptor 1)
- FOXRED2 (FAD dependent oxidoreductase domain containing 2)
- PDE12 (phosphodiesterase 12)
- ATAD5 (ATPase family AAA domain containing 5)
- NHEJ1 (non-homologous end joining factor 1)
- LAMB2 (laminin subunit beta 2)
- SAMSN1 (SAM domain, SH3 domain and nuclear localization signals 1)
- PRODH (proline dehydrogenase 1)
- ZNF701 (zinc finger protein 701)
- IL2 (interleukin 2)
- GSTM2 (glutathione S-transferase mu 2)
- H1-5 (H1.5 linker histone, cluster member)
- FAM110B (family with sequence similarity 110 member B)
- SPACA9 (sperm acrosome associated 9)
- PDP1 (pyruvate dehydrogenase phosphatase catalytic subunit 1)
- ARID3B (AT-rich interaction domain 3B)
- NPTX1 (neuronal pentraxin 1)
- POLA1 (DNA polymerase alpha 1, catalytic subunit)
- POLL (DNA polymerase lambda)
- CAPRIN2 (caprin family member 2)
- GPR19 (G protein-coupled receptor 19)
- LOC642236
- STK16 (serine/threonine kinase 16)
- LOC390998
- ATXN2 (ataxin 2)
- HPN (hepsin)
- TMEM183A (transmembrane protein 183A)
- SLC12A9 (solute carrier family 12 member 9)
- MPP3 (MAGUK p55 scaffold protein 3)
- BACE1 (beta-secretase 1)
- MITF (melanocyte inducing transcription factor)
- GLB1L2 (galactosidase beta 1 like 2)

Set: pivampicillin-5465
